# ADAR OE HEK293 HUMAN GSE87198 RNASEQ

Organism: Homo sapiens
Source: Enrichr library TF Perturbations Followed by Expression
Set type: genes differentially expressed after knockdown, knockout, mutation or overexpression of the named gene
Resource: http://www.ncbi.nlm.nih.gov/geo/

Up-regulated or higher (276):
SEC31A CHERP USP18 COX7C RPL8 CDC25A RPL26 ATP5MC2 IMPDH2 RPL39 TNPO2 EIF5 MAFG EIF4G2 MCL1 RPS27 ZNF445 NME2 RSAD2 MDN1 RGPD6 IP6K2 PEA15 ANKRD17 SPEN
PPRC1 IFIT2 RPS4X RPLP1 MTATP6P1 BIRC6 ATF4 AHCY DDX17 HSP90AB1 KHDC4 CHD8 SRSF1 GTF3C4 DCTN1 DYNC2H1 HMGA1 MT-ATP8 PMAIP1 HNRNPA3 ARF1 SRGAP2B ANKRD1 SLC3A2 PPIB
DYNC1H1 RPL11 SPAG9 FLNB CKS2 DYNLL2 IFIT3 RPL27A GAPDH RPS10 BRD2 HELZ KRT17 NEFM MT-ND4 RPL29 AEN USP36 ZC3HAV1 DDX21 DHX9 MTRNR2L12 KIF1A RPL18A NDUFA11
HSPA1B FGF23 OGT FTL MYCBP2 LCOR KMT2A PPP1R15A TMED9 SRRM2 COX8A HDLBP RPS27A POLR2A SUPT6H RANBP2 RPL37A UBAP2L TAGLN2 AKAP17A ALDOA OAZ1 RHOB XAF1 SQSTM1
CKAP5 GADD45A FAM53C RPL36 RBM15 IFIT1 TXLNA EIF3C RPL9 RPS19 RPL14 APOL2 EEF1B2 RPL37 NONO CANX VIM PRRC2C TPR ADAR PCF11 NOTCH2 S100A9 CKB RPL4
SMCR8 RPL22 SMG1 FAU ATF3 SLIT2 PGAP3 CHCHD2 SON KMT2C SUPT5H PTMS PRPF8 GCN1 EIF4A1 RPL32 RPL38 RPS16 NUFIP2 CCBE1 SOX4 TPT1 CALR PPP1R15B COPA
SRRM1 GH1 BTBD9 PTMA DNAH17 PROSER1 EIF6 SNRNP200 HNRNPA1 RACK1 NUP153 SMC4 MT-ND1 HSPA5 PRELID1 PUM1 PTBP1 IPO7 RPS23 UBC RPL28 ILF2 CD47 PYCR1 EIF5A
PCDH9 OASL ZNF207 UBR4 RPS2P5 H1-0 GADD45B PRDX5 SRRT EXO1 POMZP3 RPL15 ARIH1 SETX ZNF24 ACIN1 WARS1 MT-CYB CDC6 MATR3 PRKDC TNPO1 RPLP2 EP300 TRIM26
NOLC1 RPL36AL MYH9 GBP1 MT-CO2 KAT6A PABPC1 SET AKAP12 PDGFA APOL6 SLC39A7 CSDE1 CS RASA4 IER2 CALM3 LRRC59 CEP170 PARP1 RPS3 LUC7L3 EIF4B NUCLEOLIN RPL23AP42
MT-ATP6 HUWE1 MTHFD1 HNRNPU RPRD2 EEF2 RPS9 EEF1D SLC25A3 NPM1 RPL23 BAZ2A EIF4A2 UBE2M U2AF2 CENPF BAZ1B CNOT1 MCM4 TMBIM6 CBL JUN RPL17 AMOT GBF1
ATP5F1B PFN1 MT-ND4L ACTB EEF1G MED13 CALU MKI67 HSPA8 RPS2 TAF15 HNRNPH1 HEATR1 HDGF CAPRIN1 SPTAN1 ZFR MT-ND2 DNAJA1 AMD1 TARDBP TASOR2 CFL1 PNN FUBP1
RPL12

Down-regulated or lower (324):
AIFM1, FTH1, CUL4B, IRF2BP2, RPL10A, IDI1, CDH2, DDIT4, CBS, SRP9, TUBB2A, CCNL2, H2AZ1, SPINT2, RPSA, PSMD2, MT-CO1, SBF1, PARK7, ATP5F1C, PFKL, BAG6, SRSF9, ITGB1, HOOK2,
PGD, STK11, ATG4B, MAGED4B, IRS4, MDH1, HDAC6, BST2, CALM2, BUB3, ALDH7A1, RAPGEF1, HNRNPDL, FAM50A, SHISA5, FANCI, DYNLT1, FUS, MARCKS, OBSL1, TUBGCP6, PARP10, NAA10, SQLE, DDX39B,
TBC1D9B, NPLOC4, AHCYL1, LAMB1, CA2, RPL27, CTSZ, ISG15, EIF3B, COL2A1, SOD1, CHTF18, RAN, SPARC, DDR1, MTA1, RABL6, GAA, EIF3E, EIF2S3, LDHB, IGFBP5, CIRBP, HNRNPA2B1, OAS1,
EIF2S2, PTOV1, AHSA2P, EIF3M, CTBP1, NASP, STAT1, GANAB, RPL7, TUBB2B, MT-CO3, FLOT1, ECHDC2, EIF4A3, GLG1, PLOD2, UCHL1, ULK2, CCT7, XRCC6, ACADVL, SREBF2, SELENON, MAN2B1, PDXK,
RPL41, PLK1, AFDN, MCM3, MYO1E, LAMA5, CAPNS1, CSE1L, SEPHS2, ETFA, RPS14, GPC3, HILPDA, TARBP1, UBB, CDK5RAP3, SAE1, COL6A1, PCNX2, HNRNPK, PITPNA, HSPD1, RPS20, CHD3, RSL24D1,
ZNF711, NAT8, LONP1, MAN2C1, VCAN, LENG8, LAMA4, BASP1, IFI6, PSMA5, AKT2, PPP2R1A, RBMX, FADS1, ESR1, ISYNA1, PCMT1, HOMER2, PLD3, GOLM1, TBCD, GLO1, TUFM, HLA-A, DST,
RHOT2, HSPA1A, IFITM1, MACROH2A1, PCBP2, LOC102724594, RPS11, RGPD5, COL4A2, NOMO2, TIMELESS, ATP5PO, TOP2A, FURIN, GTPBP2, INPPL1, ID2, MRFAP1, INSIG1, HNRNPD, INTS1, AGRN, CMTR1, KDM1A, PPIA,
IFI44L, ATP5F1A, ERH, HSBP1, DUS1L, MAGED2, TYMS, FDFT1, LGALS3BP, GUSB, PAICS, RPS3A, CBX5, LRATD2, PSMA4, VCP, KIF22, ASNS, SLC22A5, P4HB, SLC25A1, GNB1, USP22, H3-3A, SMARCC2,
MMP15, MBD3, MAPK12, KRT19, UBE2G2, PSMB7, GOLGA8A, TSC22D3, HEY1, SLC6A8, IFI27, RNF187, SUMO2, TXNDC5, CCNG1, H6PD, FADS2, PFKP, TUBA1A, USP9X, LRIG1, PHF10, PGAM4, EGLN1, MYC,
CLU, OBSCN, YBX3, TMSB4X, ENO2, CPE, LSS, DHCR24, STMN1, CDK16, SRSF5, CYTH2, SDHA, PSMB1, TRIM28, PLS3, ZNF703, FLNA, AP2B1, RPL3, CCT6A, PCBP1, YBX1, COL6A2, ACLY,
PDIA4, PLCXD1, FDPS, STAT2, BNIP3, EME1, TUBA1C, HLA-C, MT-ND5, KPNA2, PGK1, TUBB6, PKM, APLP2, GLUL, MEGF8, SUGP2, SRSF2, HMGN1, AURKB, HMGB3, TCF25, ATP5PB, CCT4, LTBP3,
WSB1, PTGES3, NDUFC2, SNRPA1, OAS3, NPEPPS, RPS21, APP, RPL7A, SOAT2, IARS2, ENO1, PPEF2, TNRC18, PDPK1, COX4I1, GNAS, NLGN2, HMGCS1, CYP51A1, TUBB4B, PLXNB2, USP11, EIF1AX, TPI1,
PEG10, LDHA, SNRNP70, RPL13A, CKAP4, RBBP7, HELZ2, PLLP, SYMPK, EEF1A1, ATP5PD, YWHAE, PSIP1, TSPAN3, TOMM20, FKBP4, FN1, FANCD2, SMARCA1, ABCA2, BHLHE40, BTN3A3, MAD2L1, BTBD2

Study: GSE87198
